# oxymetazoline-6350

Organism: Homo sapiens
Source: Harmonizome dataset CMAP Signatures of Differentially Expressed Genes for Small Molecules
Set type: small molecule perturbation
Association: gene-small molecule associations by differential expression of gene following small molecule perturbation
Measurement: gene expression by microarray

Increased expression (98):
IL11, XIAP, RAB36, PICK1, HOOK1, NSD3, SLC20A2, ELP1, LYL1, MYOF, HLCS, RPS3A, NDP, CLCN3, CD6, NPR2, LAT2, ARID1A, TNFRSF25, HPS1, PEX11A, RPS14, TRADD, PACC1, DOCK5,
WIZ, NAB2, HOXC10, MAN1A1, PTGER1, ESR1, ARVCF, ST3GAL5, ANGPTL2, RIN1, SULT1A2, PI4K2A, CDC25A, OAS1, CASP1, KRT86, PWAR5, PTGDS, CREM, RUNX1, ANGPT2, ZNF639, MYH8, CYTH3, GRAMD1C,
STX16, RPLP2, PGLYRP4, RAD54L2, ARHGAP1, LRRC75B, TTC38, ABL2, ARL14, STAM2, MGAT2, BNIP1, TBC1D22A, PCDH1, IL2, RNF125, NF2, PLCD1, LOC257152, FNTB, ARMC8, TUBGCP2, ALOXE3, EMP1, CSF1R,
FURIN, CTNS, CSNK1E, THOC5, TRIM22, NDE1, REEP1, ZNF224, POLR2J4, SMAD7, PCM1, PIM2, VGLL3, LIMK1, SPTLC2, MBD2, ITIH2, CACNB3, GSK3A, TLR2, MR1, MOCS1, CISH

Decreased expression (98):
APPL1, ARHGEF5, ARL15, ATF7IP2, ATP13A2, B3GNT2, BCL9, BOLA1, BTF3P12, CEP112, CEP85, CHML, CLK1, CNNM1, CSRNP3, CTSF, CTSO, DNAJC11, DOCK1, EEF2KMT, EHHADH, ERF, ERMAP, ETNK2, EVL,
FAM50B, FAM86C1P, FUZ, GABPA, GAREM1, GCA, GRINA, GSTT1, GTF2I, GTF3C5, GYS1, HCFC2, HDAC7, HIRA, HOXA6, IL13RA2, IRF9, KCTD7, KDM5C, KIAA0753, KIF13B, KRT75, LCN2, LONRF3, LSR,
MAP3K2, MED15, METTL2B, MICALL2, MISP, MUC7, NT5DC3, OPLAH, OTUD3, OVGP1, PADI1, PAFAH1B2, PCYT2, PDE12, PLAC1, POMT2, PPM1H, PRELID3A, PRPH, PRR3, RFX7, S100A3, SECISBP2, SLC12A6, SLC27A3,
SLC35F6, SLC46A3, SPAG4, SSBP3, STX17, STX1A, SULT1A1, THBS3, TIMM50, TMEM51, TNFRSF14, TSKU, TSPAN15, TUBA3C, TUBG2, TXNL4B, WDR18, WDR46, XPNPEP3, ZFP69B, ZMAT5, ZNF747, ZXDC
